Organism: Homo sapiens
Source: BioGRID ORCS
Library: Avana (CRISPRn, knockout, Cas9)
Format: Pool, negative selection
Genes scored: 17670
Analysis: CERES
Hit criterion: Score.2 (FDR) < 0.05
Study: Meyers RM (2017), PMID 29083409

Hits (1882):
PSMB3, CCT3, SNRPD1, RAN, PSMA3, POLR2L, PSMA6, GINS2, SMU1, SARS1, PSMA1, PSMD14, VCP, POLR3A, PSMD7, PSMA2, WEE1, SNRPF, DYNLRB1, EIF2S1, POLD3, XAB2, TUBB, POLR2E, EEF2,
PHF5A, YRDC, CHAF1B, YARS1, LSM2, ATP6V1F, POLR3B, NARS1, PAFAH1B1, MASTL, SNRNP200, ATP6V1B2, FARSB, ANKLE2, PSMB4, HNRNPK, SF3A1, PSMA5, ATP6V0C, DBR1, VPS25, POLR1C, CDK1, TXNL4A, MMS22L,
CDC123, RCC1, COPA, SEC13, CDCA8, UTP15, RPS29, KPNB1, RPL23, NEDD1, TBC1D3C, PDRG1, SF1, AURKB, DTYMK, RPL18, PSMB6, RUVBL1, MAK16, XPO1, CDC45, CLNS1A, METTL16, CHEK1, TRNT1,
RPL7, CCT4, NUDT21, DPAGT1, RPS20, RPL37, RPS11, CHMP6, ATP1A1, KIF11, PUF60, RRM2, PRPF31, PCNA, PRPF19, CDC23, RBM22, DDB1, COPB2, RPA1, MYC, POLR2J, PPP2CA, WDR82, ESPL1,
HSPA9, ECT2, DONSON, RPL4, PRPF8, XRCC6, SDE2, DTL, AARS1, RACK1, MTREX, SOD1, SNRPB, RABGGTB, MTBP, ATP6V1A, ALG11, SMC2, SRSF2, CDK7, POLR2I, NEDD8, FAU, TOP2A, RPS16,
SF3B3, TXN, GINS1, LTO1, RPAIN, ISCU, ATP6V0B, GPN1, COPB1, CDC16, CLTC, SNRPE, NIP7, PPWD1, UTP4, DUT, CENPW, U2AF1, RNGTT, CKAP5, DNAJC17, PSMA4, PLK1, PPP1R12A, MCM2,
DDX56, RPL10A, RPS6, ANAPC11, CSE1L, KIF18A, SNU13, RPL14, NAA50, ERH, MCM5, EIF4A1, COPG1, CWC22, ABCE1, UBTF, POLR2A, BUB3, LSM8, TARS1, RPS13, WDR43, CENPN, SNRPD2, RPS9,
CARS1, ECD, CIAO3, PRIM1, LSM7, ARIH1, RPL11, TIMELESS, RPL3, SRSF3, SAE1, MED11, INTS11, CHMP2A, PFDN2, POLR2B, DHX15, EIF4A3, DHDDS, NUP133, PSMA7, POLR3H, SFPQ, TONSL, DHX37,
BUB1B, CCT2, INTS9, ZMAT2, LRR1, PRC1, SNRPA1, ETF1, NUF2, TUBA1C, TCP1, POLR3F, POLR1A, PRELID1, RPL32, RPA3, RPL27, BIRC5, KIF23, CPSF1, TBC1D3H, PRPF38A, NUP93, BUD31, ACTL6A,
CDC27, RUVBL2, GPN2, PSMB2, YKT6, EIF1AD, KRAS, POLR3K, DYNC1H1, DHX8, TRAPPC3, SUPT6H, RSL24D1, ATP6V1G1, NOP2, COPS5, MIS18A, RACGAP1, PIK3C3, RPL12, NCBP2, KARS1, SRBD1, TRMT112, MED30,
RPL5, UBL5, TTC27, POLE, U2AF2, RRM1, TBCB, PMPCA, RNPC3, ACTR2, GUK1, SF3B5, SCAP, RPL18A, RPL8, WBP11, SPC24, NUP85, PCBP1, COPZ1, TUT1, GTF2A2, SS18L2, RPL19, COPS6,
GTF2B, ORC6, SEC61A1, RPLP0, ALDOA, UBE2I, EIF3B, GEMIN5, SPOUT1, LSM6, UBA2, SF3B4, CTCF, HARS1, MCM4, PRPF6, CENPK, SRP54, TSR1, CDC42, POLE2, ARL2, SACM1L, GGPS1, EIF3I,
UBE2M, SGO1, CCNA2, SNAPC5, AIRIM, METTL14, DYNC1I2, MTOR, RPL9, CLP1, TANGO6, AHCY, POLD1, COPS3, IARS1, NRBP1, SBNO1, SF3A2, CDC20, NCAPG, THOC7, TUBGCP2, SSU72, NFS1, CDK9,
RABGGTA, CPSF3, ANAPC2, MCM7, PSMB7, CNOT3, SON, DDX10, MDN1, CUL1, SRP14, CSNK2B, PSMG4, HAUS1, RPL31, RPLP2, TOP3A, YJU2, BRF2, VPS28, RBM8A, IK, GINS4, FEN1, SAP30BP,
SBDS, MED4, HAUS5, MED8, LUC7L3, TNPO3, LSM3, DDX55, USP36, CAPZB, NOP58, ATP2A2, NSMCE1, PMPCB, RBM14, RPL17, QARS1, PWP2, HEATR1, RFC2, SNAPC1, GPN3, WNK1, DDX49, RPS15A,
SNRNP35, PELP1, MCM6, EIF3G, CPSF4, NSF, POLR2C, RAD51, DCTN6, RPS27A, PSMD4, ZNHIT2, TRRAP, DDX54, EIF3A, NPLOC4, CFAP298, LYRM4, SUPT16H, RPL24, CDC7, EIF3CL, RANGAP1, PRELID3B, CDCA5,
YPEL5, TRAPPC1, UTP20, ANAPC4, MARS1, PCBP2, RAD21, RPS8, RSL1D1, WDR18, SNRPG, TAF1C, SART3, WDR74, PFDN6, PSMC3, POLR2D, GMPS, RAE1, SNRNP27, PSMD6, DDX47, SRSF7, PSMD3, NACA,
WDHD1, SKA3, FBXO5, EFTUD2, WDR75, CTPS1, PKMYT1, DCTN5, RBM25, NCAPD3, CRNKL1, CNIH4, CHMP5, URB1, CDC5L, RAB6A, SPRTN, NOL10, ELOB, CFLAR, SNRPC, EXOSC4, GTF2E1, ARCN1, SREBF1,
MIS12, VARS1, CFL1, BORA, TAF6, SNW1, TTK, SAP18, ZNF830, RFC3, POP5, LSM5, PSMC5, TINF2, SNRNP70, ELL, INTS3, SLC39A7, CCT6A, IARS2, SNRNP25, NAPA, RPS18, POLR1B, MAD2L1,
NUTF2, WDR1, HDAC3, NCKAP1, UROD, NUS1, RPL35, FBL, POLR2H, PSMD13, XRCC3, TPX2, PRMT1, PSMG3, SMC4, INCENP, PPP2R1A, RPS28, FCF1, RAD17, HSPA5, WDR7, IPO13, SSRP1, FOXD4,
USP5, ACTR8, CDT1, NUP205, TRAIP, NUP160, TUBGCP5, CSTF1, GAPDH, CRCP, AHCTF1, RAD51D, CENATAC, GEMIN6, XRN2, DARS1, PYROXD1, YARS2, SNAPC2, WDR12, SF3A3, UPF2, SRSF1, COPE, TRAPPC4,
CCT8, RPS17, ATF4, NOP56, RMI1, MAT2A, INTS1, PFDN1, TICRR, HNRNPC, BCL2L1, RFC5, WDR55, PTPN23, DDX41, IMP3, RPAP1, EXOSC8, NCBP1, ALG2, IMP4, RPA2, POLR2G, HINFP, EFR3A,
PRPF38B, UBE2H, TBCD, ISY1, MBTPS1, PRMT5, CHERP, UPF1, PAM16, EIF5, POLR1F, TUBG1, TTI1, ATP6V1C1, RPS19, TLN1, RPL7A, RIC1, RPN1, TRAPPC11, SF3B1, CHAF1A, DNM2, CIAO1, EP400,
WDR77, KANSL3, SYMPK, ZNG1B, CPSF2, RPS24, RPL26, RRP12, SNAP23, PPP1R10, GRPEL1, HSPE1, TBCA, RAD9A, SMG1, SMC6, RPS25, AQP7, PARD6B, OIP5, AFG2B, RMP64, DAD1, ATR, VMA22,
SYS1, MFAP1, VPS41, MSTO1, NAE1, PSMC2, BUD23, AGAP6, PSMC6, OSGEP, SYF2, PSMG1, POTEG, SF3B2, VIRMA, EMC7, TOMM22, RRN3, RBBP5, URI1, NMD3, POLR2K, EXOSC6, PPP1R8, PHB1,
GTF2E2, AURKA, DDX11, NCAPH2, SUPT5H, UBE2N, EMC3, COPS8, PCF11, BRIX1, PES1, CENPT, UBR4, TSPYL5, ALG14, NIFK, SENP6, GTPBP4, ILF3, NELFB, METAP2, EPRS1, WDR70, AQR, GARS1,
SNF8, HMGCR, PSMB1, ADSL, BANF1, GNL2, EXOSC2, EIF2B2, MNAT1, HAUS6, PRPF4, KRABD5, TRIAP1, H2BC11, PSMD2, TFRC, CDC6, JAZF1, RPP21, RPL38, ZPR1, SCFD1, PABPN1, MED22, LARS1,
MYH9, HMGCS1, NAA15, RTF2, SRRM1, RPS14, WDR5, DNAAF10, TUBGCP4, XRCC2, PDCD2, CYCS, SNAPC4, NOP16, PLK4, BYSL, EIF2B3, NXF1, PSMC1, PPA1, PRPF3, MAGOH, PSMD11, NDOR1, CHD4,
TOMM40, MCM3AP, MYBL2, EIF5A, SRP72, GJA3, UBA3, COPS4, NCAPG2, RARS1, TRAPPC8, DDX23, GMNN, SPC25, NUP43, ARMC7, UBAP1, VHL, GTF2H4, TAF7, SMC3, ARPC4, LETM1, RBMXL1, INTS4,
GOSR2, CCNH, RFT1, CNOT1, PCID2, RPL36, PRPF40A, PREB, DDX42, MVK, RPL13, CCNB1, CDIPT, DCTN3, GINS3, HNRNPM, MPHOSPH10, SNAPC3, SLU7, GPS1, POLA2, RBM28, BRD4, DSN1, BMS1,
NSMCE2, LONP1, NOC4L, INTS5, CDC37, MIS18BP1, ALG1, SF3B6, WDR26, PFDN5, NOP14, PPP1R2, PDCD11, ESF1, ANKRD20A2P, RPAP2, BRAT1, TUBGCP3, SASS6, SEC61G, NRF1, RBBP8, ARHGEF7, EIF3E, HSPD1,
SRP68, NVL, NUP62, ZC3H8, ANAPC5, CDH1, IMPDH2, BOP1, PDCD6, NRDE2, ZNF207, GTF3A, NDC80, DCTN2, PMF1, EXOSC5, RPL37A, RBM17, VPS51, THOC5, DDOST, TOP1, RPP30, UQCRH, WARS1,
H3C15, ZBTB11, DNAJC9, USPL1, GRWD1, RPS2, ANAPC1, SMG5, MED1, CEP131, DHX33, VRK1, RPS3, ATP5F1D, NOL6, CTDP1, NDUFS5, METTL3, NSA2, ZNF559, ERCC2, WDR3, RBM48, EEF1A1, NOC3L,
PPAN, SCD, NUP107, ZNF492, PHB2, LSM4, CCT5, FAM25G, ATP6V1E1, TELO2, ATRIP, EFL1, VMA12, U2SURP, DDX6, EMC1, USP8, PLRG1, RPF2, STX5, RAD51C, MED17, NLE1, MARS2, VPS37A,
RPLP1, ZMAT5, CDC40, NOL9, UTP3, KLC2, CIAO2B, HAMP, NUP88, KRR1, PIK3CA, WDR73, CHMP7, POLR3E, TRA2B, WTAP, PDE4DIP, VPS33A, KIN, AP2M1, POLD2, ATP6V1H, POLR3D, NAT10, TMED2,
POLR2F, RPS15, RPS12, KAT8, SPDYE1, PSMD1, TIPIN, NOL11, SEM1, ABCF1, PSMD12, LCE1C, HSPE1-MOB4, GOLGA6A, SNIP1, EBNA1BP2, GMPPB, TMED7, MAD2L2, EIF2B1, STRAP, CHMP3, POLR1E, CHCHD4, FARSA,
SNRPD3, USP37, SLC7A5, AP2S1, NFYC, PPP6C, PAK1IP1, AFG2A, RNF4, RPL23A, XRCC5, TPR, GFPT1, PI4KA, RPL15, CACTIN, MRE11, SART1, BRK1, MRPS21, RBBP6, VPS13D, TSG101, EIF4E, RBM39,
NAA20, CCDC174, TMA16, CAND1, ETFB, TBC1D3B, GCN1, RPP40, EHBP1L1, NFYB, CDC73, UBC, THOC3, HMGN2, DDX24, HAUS4, HGS, RBM19, OTOP1, ZFP36L1, RPTOR, DNAJC11, EIF2B4, MCM3, TTI2,
TIMM10, DHPS, ARPC3, CENPA, NUDC, POLR1H, GPX4, RPS3A, SKP2, NOP10, ATP5F1B, EIF3D, SUGP1, NUP98, NDUFS1, IFITM3, TBCC, SMC5, CCND1, ST20-MTHFS, SMNDC1, CDK2, TBCE, ANKRD49, SMN2,
NSMCE3, IFITM2, IPO7, PSMG2, RPL27A, INTS7, NMNAT1, ILK, UFD1, HNRNPL, VPS18, BRF1, EIF4B, MRPL21, HAUS8, PPIL4, RBBP4, MTPAP, EIF6, NBEAL1, ZCRB1, HJURP, MED18, GRB2, RPN2,
RPS5, ORC5, PABPC1, PAF1, ZFP90, SEPHS2, ILF2, NOP9, CHGA, CINP, WDR33, PPIE, TMEM258, TARS2, TBL3, TCOF1, CCNK, BCLAF1, FAF2, CUL3, RAC1, COX7C, CTNNBL1, SLC7A8, RIOK1,
AFG3L2, MED7, RAB10, PPARGC1B, PPP1CB, EXOSC3, PPP4C, PPP1R11, HYOU1, EPN3, CHORDC1, ORC1, CYFIP1, ACTR3, RPP14, BANP, ALG1L1P, NCAPD2, RNPS1, GBF1, SPDL1, PHAX, YY1, ACO2, TAF5,
NAA25, UQCRC2, NUP214, DDX51, MRTO4, FNTB, MYBBP1A, HSP90B1, DMAP1, POLR3C, AKIRIN2, C19orf53, SLC25A3, RTTN, UBIAD1, HAUS3, QRSL1, UBE2L3, EEF2KMT, EARS2, SMARCB1, EXOC3, ATP5F1E, SLC7A6OS, NELFA,
TERF2, ACSL3, SNUPN, RPAP3, PSMD8, DDX18, SETD1A, THOC1, CSTF3, COQ4, DDX20, GALP, ACTB, TTC4, PNN, RHEB, TOMM20, SHQ1, ZNF254, WAC, SKP1, NUBP1, TOPBP1, SET, CMPK1,
KRI1, INS, PSMC4, EEF1G, EXOSC7, PSMB5, GET1, PTBP1, ALYREF, SRSF10, HNRNPH1, GTF2H3, MRPS23, RPL7L1, MED6, LTV1, GTF2F2, ANAPC10, NDUFA8, NOTCH2NLA, OR4F4, SUPV3L1, SRP9, EIF3F, CUL2,
AGAP5, PAXBP1, SPATA31A6, CNN2, CDK11A, RIOK2, POGZ, NCAPH, ZWINT, RFC4, EXOSC9, CCT7, GNL3, H2BC14, KCMF1, TAF1B, WDR48, GEMIN4, RNMT, NUCB1, RGPD6, TSEN54, CIAPIN1, NDUFB6, UQCRFS1,
KEAP1, E4F1, MED9, MRPL4, PEX6, GTF2H1, ACTR10, EXOC5, SDAD1, THG1L, NHP2, PIK3R4, NAA35, RRP1, PKM, COASY, CNOT9, FAM86B1, NDUFA2, RPL17-C18orf32, TRAPPC5, BAP1, MAEA, TTF2, LARS2,
CPSF6, STIL, TAMM41, SUGT1, TSEN2, ORC3, H2BC13, SPRING1, TFIP11, NDUFA11, TGS1, YEATS4, OR1J1, ARFRP1, CEBPZ, CPNE7, RPL6, GTF3C2, MRPL38, KAT5, KCNC3, PFN1, DSCR4, CHTF8, VPS35,
MAU2, METAP1, GFM1, MCMBP, UTP18, SEH1L, GGTLC2, DCTN4, UBE2D3, NXT1, NUBP2, OR8D1, RABIF, NOL8, CWC27, SPCS2, RPL34, MRPL33, MRPL12, TUBA1B, OR2T3, OR7D4, TGFB1I1, GTF2H2C, HARS2,
LSG1, NFRKB, EXOC4, SMG6, DPH3, VARS2, NOP53, RRP15, DHX16, EXOC7, THAP1, MRPL45, PWP1, DDX39B, EXOSC10, SMARCA5, MRPL10, PLA2G10, YAE1, H2BC4, BDP1, PSG8, NHLRC2, OR5K2, WWTR1,
PNPT1, HNRNPU, PSAT1, LAMTOR3, WDR25, YBX1, RRP7A, OR1D2, OSTC, INTS8, TXNL4B, ITGB1, KRTAP4-2, MRPL57, TUBA3D, WSCD2, PSME1, VPS54, DDX59, RPS23, NBAS, OR1E2, MYO1H, CMTR1, DCTN1,
DIS3, PNKP, FAM32A, MEPCE, UBA52, CCDC144NL, KLHL11, SRRT, TP53RK, SRRM2, RCL1, MRPS27, EXOC8, CENPE, MMS19, IFT70A, SPCS3, NDUFB3, PPY, ELAC2, TRIM37, CYC1, COX17, ATP5MF, FARS2,
RTF1, GOLGA6L6, KANSL2, NUP153, MRPL53, GLE1, RNF20, CCAR1, EMC2, IPO11, RNF40, PET117, RAB35, EWSR1, NDUFB4, CTNNA1, ATP6V1D, NSD1, CRIPTO, MED21, TIMM44, FOSL1, PELO, ADSS2, TRMT5,
POT1, RTCB, HYPK, PDAP1, BUB1, PTMA, POU5F1B, LINC03124, SARS2, FLII, SFSWAP, COPS2, CHCHD1, PCYT1A, RRS1, DICER1, UTP23, NOPCHAP1, CBX1, CHLSN, OR2M3, RPL36AL, PPP1R7, MRPL16, VPS29,
DYNLL1, YTHDC1, TNNT1, STRN, TEDC1, TEAD1, ZNF284, NPIPA1, PTCD3, SMARCE1, EXOC1, LIN54, PEX1, MRPL43, ZSCAN20, DPY19L2, H2AC20, DDX27, NUP155, CAP1, TMED8, TAF2, TUBA1A, GTF3C1, KNL1,
CEP43, ZNF217, TARDBP, IDH3A, DR1, SRCAP, TMEM184A, BTBD9, RANBP2, GSDMA, IYD, LURAP1L, DNAJA3, TRPM7, NDUFS8, RPE, MOCS3, SLC1A5, MRPL39, SLC4A5, HECTD1, RTEL1, ISCA2, ICE1, ELP3,
DDX19B, TSFM, EIF4G1, LSP1, DCLRE1B, ARPC2, ZNHIT3, EIF2B5, HSD17B4, STX18, POTEI, CCDC159, ELP6, PRDM10, NKAPD1, TPT1, PPIA, PAK2, CACNB3, OR7A17, TPP2, MYADM, ELP5, ITGB7, ESS2,
H2BC6, ZNF236, RNF8, KANSL1, EIF3M, NUMA1, RPS27, CXXC1, RBM33, CAMLG, SDHC, TEX10, INO80, TSC22D2, ZBTB35, GRAMD1A, AARS2, ZNF407, PLEKHN1, NDUFB7, DEK, LSM11, LRRC37A3, SRFBP1, NDUFAB1,
TTC1, TPI1, LRPPRC, GTF2A1, IPO9, RPL28, NOB1, RPS7, PTPA, NDUFAF3, GOLGA6L1, GAK, SAMM50, RBAK-RBAKDN, H2AX, NPM1, MRPS22, LRRC15, HLA-C, POP1, REV1, SSBP3, KRT10, ZC3H18, COX5B,
HOXD13, PPP2R3C, TAF1D, DHFR2, NCOA4, ZFC3H1, KIF20A, SKA1, LIN9, MRPL27, GOLGA8K, ACIN1, POLRMT, VMP1, LSM10, USF2, RPF1, EIF5B, OR6F1, RGP1, ACTR6, ANLN, ARID3A, VPS52, KRTAP5-7,
PRRC2A, CHMP1A, FDPS, YJU2B, CENPL, EIF2AK4, LAMTOR2, CENPH, MRPS7, GOLGA8N, INTS14, ARRB1, UBE2G2, ZNF692, MTRNR2L1, GLTPD2, ISG20L2, TMSB10, ATP5F1A, ORC4, MLST8, CCDC144A, CCDC59, PGD, KRT18,
RAB7A, RUMY2, RPSA, ACOX1, RPS21, RAB18, COX5A, DHFR, ZNG1C, VEZT, PYM1, DDN, UFM1, SDHAF2, TAF1A, RCOR1, EEF1B2, TUBB3, PLEKHG3, CRKL, COX15, HTT, ZNF442, EIPR1, ZNF382,
CDK4, PDCD5, INTS2, ERCC3, THAP12, CFD, RPL30, ZNF676, LIN52, LENG8, GET3, DAP3, CREB1, FOXM1, BARD1, NDUFB8, PC, ROMO1, SURF6, MRPL55, KIF14, KLF7, ZNF468, SGPP1, RNF5,
FIP1L1, TUBB8, XPO5, REV3L, COG3, SPTSSA, MRPL28, MRPL34, SUMO2, RNASEH2C, PDPK1, GTF3C6, KTI12, TMEM170B, SDHD, ACTR1A, ITGA3, DLG1, RBM42, CCDC86, ATL2, EMC6, TICAM2, ZNF763, FMC1-LUC7L2,
H2BC3, RSRC2, RPL41, RFWD3, EMC4, MRPS24, ZDHHC17, OR4C6, ADRM1, RNF123, EDC4, UTP6, SIN3A, MARK2, TIPARP, HUS1, NDUFA6, MRPL49, UBE2Z, MVD, ANAPC13, XRN1, NUCLEOLIN, NOC2L, CPOX,
ENO1, WASF2, PEX26, ATP5ME, FTSJ3, CENPC, MRPS6, ZMYND8, RPP38, NUMBL, PSD4, CTR9, CYB5B, RNF14, BCS1L, ACTG1, MRPS14, WBP1L, COA6, SYT1, SRSF6, LIMS1, PPP6R3, DNAJC8, UBXN4,
MRPS12, ARHGAP29, PGS1, LAMTOR4, PEX14, OR7A10, CDC26, OGDH, MED29, ATP5F1C, LRRC37B, PFDN4, ZNF816-ZNF321P, TNFAIP2, OR2T4, ZNHIT6, HSBP1, BRAP, UBA5, H2AC12, PPM1E, FASTKD5, NOL7, ZNG1E, RCC1L,
CRACD, USH1G, EAF1, IFNLR1, TMX2, BNIP1, MED26, NDUFS7, NUDCD3, GGNBP2, VPS16, NDUFB10, USP39, ERCC4, TERF1, UQCRB, NPAT, NPHS1, OR51E1, MRPL14, ERVW-1, NOL12, OR11H1, BHMT2, TSC2,
ARGFX, SOX15, GTF3C4, GEMIN7, CHTF18, NDUFB9, MRPL32, EIF2S2, ANKRD36, EGFR, ZNF317, ZBTB17, PEX5, GTF2H2, PI4KB, TADA3, RFFL, CYP2A13, ATXN10, MRPL35, IDI2, MRPL15, ZFP69B, ZNF574, MRPL41,
CSDE1, ATMIN, SGF29, PRSS50, NDUFA9, NELFE, RRP9, FANCI, BRCA1, C1D, DDX19A, UBR5, DBF4, MZT1, PPAN-P2RY11, CHTOP, CRIPT, NPEPPS, HOXA11, NDUFAF7, RELA, HNRNPF, ACTR1B, MRPS26, ARHGAP9,
VPS37B, ZNF687, MRPS2, MTG2, PABPN1L, GDI2, BCAR1, DRAP1, RARS2, PPIL1, GPHRA, VPS36, TRPV3, C8orf44, TUSC3, MED27, OLFML3, BRCA2, HMGB1, PRR22, GNPNAT1, H3C13, TRAF2, TFB2M, SEC16A,
ZCCHC9, RFC1, CXCL14, DOCK5, STON1-GTF2A1L, ELP1, CREBBP, ARPC4-TTLL3, ZNF24, GFER, PCM1, CMIP, MED20, MTRNR2L8, MRPS35, FCHO2, SLC35B1, ASB4, PRORP, URB2, CEP68, MRPS16, TEN1, EIF1, INTS13,
AURKAIP1, HSD17B12, ASPM, SLC38A7, RHOQ, GPRIN2, HAPSTR1, C9orf78, ADAM23, ING3, ABI1, NELFCD, ADNP, SRPRA, SDHB, PRAMEF17, MRPS5, LCMT1, GOLGA8R, NSMCE4A, MINDY2, COX11, COQ2, DDX46, CFAP97,
DUSP28, CAPRIN2, FRG2, KBTBD4, CADM4, PRKCZ, GNB1, ZNF253, ZFP1, MRPL23, DXO, BPTF, NOLC1, NAPG, INTS15, NOS1AP, FGF10, KIF20B, NDUFS2, ZNF14, DNMT1, AFDN, SHLD1, JHY, KMT2D,
ZNF273, DNAJA1, BECN1, EXOC2, CCNL1, SDC1, EIF4EBP1, MRPS18B, OR6C6, PPME1, TSC1, OR2T29, EEFSEC, CSF2, CCDC43, MRPS25, IHO1, OR2A1, OR1J4, UCHL5, UBE2T, MCRS1, NUDT4, RPS10, SLC9B1,
RAB11A, TFPT, RTRAF, LCE1B, COX10, EXOSC1, TBL1XR1

Screen: Cell-essential genes in MCAS
To identify gene hits at an FDR < 0.05, ORCS estimated FDRs for the CERES Avana dataset using customized gold-standard positive and negative sets of genes. The custom positive set included genes essential in at least 90% of cell lines in both the CERES Avana dataset (PMID:29083409) and the 10 lines included in Bertomeu et al. (PMID:29038160). The custom negative set included genes essential in zero cell lines from one of the two datasets and in <=10% of the other dataset.
Cells: MCAS (Ovarian Cancer Cell Line)
Setup: Timecourse, 21 Days
Phenotype: cell proliferation
